Organism: Homo sapiens
Source: Harmonizome dataset CM4AI KOLF21J CRISPRi Gene Perturbation Atlas
Set type: gene perturbation
Association: gene-gene perturbation associations by differential expression of gene A following perturbation of gene B
Measurement: gene expression by RNA-seq

Increased expression (222):
FOXL1, HGF, ECEL1, DRICH1, ZBTB49, SKOR1, CDKN2D, KCNJ8, CACNA1F, TCL1A, LRG1, DGAT2L6, NOXO1, RNF17, ENPP3, ABCC2, CD5, LURAP1L, BTN3A2, TNFRSF6B, DNASE1L3, PNMA6A, PON3, CC2D2B, SLC39A5,
LATS2, DPPA3, ZNF699, NPIPA7, NT5E, BFSP2, ADH6, CSNK2A3, GSTT2, ATAD3C, FAM89A, TTLL2, SLC39A4, SLC5A11, THRSP, CA7, SH3RF2, CD164L2, LCN12, GLRA3, RGPD3, TRDN, TRIB3, SYT15B, POM121L2,
APOBEC3G, TMPRSS7, TMPRSS3, WDR64, TMEM190, MYPN, NCDN, HTR3E, WNT9B, TYROBP, GPX6, SERTM2, MINDY4B, H4C13, JHY, TAMALIN, MATCAP2, PMIS2, EIF2S3B, ZNF721, UNC93A, GPR87, GPR82, SCRT1, LDHAL6A,
COL6A3, CLIP4, POLR2J2, TSGA10IP, ACMSD, SNX21, IRF7, CAPN11, BHLHA9, SCIMP, MCMDC2, VCX3B, RBM46, EXOC3L2, PRR4, SPDYC, PIWIL1, FAH, BBS12, SLC45A2, ARHGDIB, COL11A2, CTAGE9, DCLK2, SLC52A1,
CDH10, HSD17B8, RSPH10B, BAHCC1, HCK, COX7B2, RASGRP4, PXMP4, BTNL8, OR3A1, CASS4, HTR2B, STK11IP, CTF1, DNAJB13, CT55, GSTT2B, ZDHHC11B, RSPH10B2, PCDH19, RNF128, ERVV-2, KLHDC1, KCNA2, SLC22A2,
ADCY4, WNT3, EOMES, SMPD3, RALBP1, GOLGA8R, NAT2, TSPAN19, MLIP, SLCO1A2, LRRC17, RASL11A, CPXM1, GPHA2, LOXHD1, ORM2, IGSF10, ZNF658, PTCH2, PCDHGA11, JUN, SLCO1C1, PROM2, SLC28A1, CLCNKB,
THEM6, GPNMB, TNS2, CDCP2, ZNF641, TBX15, MNX1, ACADS, ALDH1A3, SNAI1, GPR78, FAM161B, SGCA, C5AR2, ZNF385C, ABHD1, ACSM4, PDGFB, MAGEB17, FUT1, CNDP1, MYO5B, MUS81, PSMA7, PLEKHM3,
CENPH, PYY, PLA2G5, FAM133A, IRX2, FDXR, BTF3, SYNDIG1, ERVK3-1, NCAPG, DAD1, COG7, IRF2BP2, TELO2, RAB27A, ZNF667, ZNF660, CWC22, RNASEH2A, PSMA1, PPP1R12B, S100A11, RIC3, AGBL3, TRAM1,
POLR3K, CAPS2, APOLTP, PRPF31, C14orf132, PABPC1L, SLC7A8, ATP5MG, CLBA1, MESD, KRABD4, GLCE, TLE3, MANF, RABL2B, TMPRSS5, ZNF584, ZNF619, CDHR2, H2BC21, CTNND1, POMP

Decreased expression (143):
- ALDH5A1 (aldehyde dehydrogenase 5 family member A1)
- MOV10 (Mov10 RNA helicase)
- COX18 (cytochrome c oxidase assembly factor COX18)
- C11orf65 (chromosome 11 open reading frame 65)
- SLC29A4 (solute carrier family 29 member 4)
- ERV3-1 (endogenous retrovirus group 3 member 1, envelope)
- CIC (capicua transcriptional repressor)
- CARF (calcium responsive transcription factor)
- E2F8 (E2F transcription factor 8)
- MPP7 (MAGUK p55 scaffold protein 7)
- ZNF268 (zinc finger protein 268)
- SATB2 (SATB homeobox 2)
- ULK1 (unc-51 like autophagy activating kinase 1)
- CDR2L (cerebellar degeneration related protein 2 like)
- ENG (endoglin)
- MARCHF4 (membrane associated ring-CH-type finger 4)
- RABL2A (RAB, member of RAS oncogene family like 2A)
- GCNA (germ cell nuclear acidic peptidase)
- CCZ1B (CCZ1B vacuolar protein trafficking and biogenesis associated)
- CYTL1 (cytokine like 1)
- SLC10A3 (solute carrier family 10 member 3)
- PPM1B (protein phosphatase, Mg2+/Mn2+ dependent 1B)
- DCX (doublecortin)
- RFXANK (regulatory factor X associated ankyrin containing protein)
- COL13A1 (collagen type XIII alpha 1 chain)
- FAM111A (FAM111 trypsin like peptidase A)
- LOXL3 (lysyl oxidase like 3)
- CFLAR (CASP8 and FADD like apoptosis regulator)
- ANKDD1A (ankyrin repeat and death domain containing 1A)
- DYM (dymeclin)
- DUSP23 (dual specificity phosphatase 23)
- PROCA1 (protein interacting with cyclin A1)
- MAST1 (microtubule associated serine/threonine kinase 1)
- AP4M1 (adaptor related protein complex 4 subunit mu 1)
- ATP1B2 (ATPase Na+/K+ transporting subunit beta 2)
- NALF2 (NALCN channel auxiliary factor 2)
- PMFBP1 (polyamine modulated factor 1 binding protein 1)
- KLK10 (kallikrein related peptidase 10)
- TMCC2 (transmembrane and coiled-coil domain family 2)
- SPACA6 (sperm acrosome associated 6)
- SLC29A3 (solute carrier family 29 member 3)
- RGS16 (regulator of G protein signaling 16)
- GALNT14 (polypeptide N-acetylgalactosaminyltransferase 14)
- ZNF827 (zinc finger protein 827)
- ZNF783 (zinc finger protein 783)
- GLS (glutaminase)
- HDDC2 (HD domain containing 2)
- PIEZO2 (piezo type mechanosensitive ion channel component 2)
- DOP1A (DOP1 leucine zipper like protein A)
- UBE2R2 (ubiquitin conjugating enzyme E2 R2)
- FAM241A (family with sequence similarity 241 member A)
- BRIP1 (BRCA1 interacting DNA helicase 1)
- TMEM63C (transmembrane protein 63C)
- FGF20 (fibroblast growth factor 20)
- CD4 (CD4 molecule)
- MINDY4 (MINDY lysine 48 deubiquitinase 4)
- FPR1 (formyl peptide receptor 1)
- SLC4A9 (solute carrier family 4 member 9)
- COLEC11 (collectin subfamily member 11)
- SIK1 (salt inducible kinase 1)
- SHISAL1 (shisa like 1)
- PLPP7 (phospholipid phosphatase 7 (inactive))
- WDR5B (WD repeat domain 5B)
- ZFTRAF1 (zinc finger TRAF-type and ring finger containing 1)
- TIRAP (TIR domain containing adaptor protein)
- NIBAN3 (niban apoptosis regulator 3)
- KLK1 (kallikrein 1)
- DNAI1 (dynein axonemal intermediate chain 1)
- PGLYRP1 (peptidoglycan recognition protein 1)
- ZNF772 (zinc finger protein 772)
- SPMIP6 (sperm microtubule inner protein 6)
- MEX3B (mex-3 RNA binding family member B)
- ACP2 (acid phosphatase 2, lysosomal)
- LAMA4 (laminin subunit alpha 4)
- MUSTN1 (musculoskeletal, embryonic nuclear protein 1)
- ZNF225 (zinc finger protein 225)
- PLEKHA2 (pleckstrin homology domain containing A2)
- FDXACB1 (ferredoxin-fold anticodon binding domain containing 1)
- FAM178B (family with sequence similarity 178 member B)
- CATSPER4 (cation channel sperm associated 4)
- CBLN1 (cerebellin 1 precursor)
- IFIT2 (interferon induced protein with tetratricopeptide repeats 2)
- SLC4A11 (solute carrier family 4 member 11)
- ESS2 (ess-2 spliceosome associated protein)
- GLIPR1L1 (GLIPR1 like 1)
- TBKBP1 (TBK1 binding protein 1)
- POLM (DNA polymerase mu)
- SIAE (sialic acid acetylesterase)
- GPR171 (G protein-coupled receptor 171)
- NATD1 (N-acetyltransferase domain containing 1)
- RAB28 (RAB28, member RAS oncogene family)
- RBKS (ribokinase)
- MXD3 (MAX dimerization protein 3)
- GXYLT1 (glucoside xylosyltransferase 1)
- MCF2 (MCF.2 cell line derived transforming sequence)
- TUBA8 (tubulin alpha 8)
- ADGRA2 (adhesion G protein-coupled receptor A2)
- C12orf60 (chromosome 12 open reading frame 60)
- MEN1 (menin 1)
- IL20RA (interleukin 20 receptor subunit alpha)
- KLK14 (kallikrein related peptidase 14)
- TCEAL1 (transcription elongation factor A like 1)
- RAB24 (RAB24, member RAS oncogene family)
- PRODH (proline dehydrogenase 1)
- TRIM58 (tripartite motif containing 58)
- ADAMTSL4 (ADAMTS like 4)
- MX1 (MX dynamin like GTPase 1)
- SUSD5 (sushi domain containing 5)
- EFNA3 (ephrin A3)
- OXT (oxytocin/neurophysin I prepropeptide)
- PWP2 (PWP2 small subunit processome component)
- VGLL4 (vestigial like family member 4)
- RNF19B (ring finger protein 19B)
- MAN2A1 (mannosidase alpha class 2A member 1)
- HELQ (helicase, POLQ like)
- SLC1A4 (solute carrier family 1 member 4)
- FKBP9 (FKBP prolyl isomerase 9)
- DCK (deoxycytidine kinase)
- ITGA2B (integrin subunit alpha 2b)
- RARG (retinoic acid receptor gamma)
- ATRX (ATRX chromatin remodeler)
- RABL6 (RAB, member RAS oncogene family like 6)
- YIF1A (Yip1 interacting factor homolog A, membrane trafficking protein)
- BRCA2 (BRCA2 DNA repair associated)
- ARL5A (ARF like GTPase 5A)
- RFC4 (replication factor C subunit 4)
- TMEM127 (transmembrane protein 127)
- GPATCH4 (G-patch domain containing 4 (gene/pseudogene))
- ARHGAP39 (Rho GTPase activating protein 39)
- TAF6L (TATA-box binding protein associated factor 6 like)
- CPAP (centrosome assembly and centriole elongation protein)
- TMPRSS2 (transmembrane serine protease 2)
- DTX1 (deltex E3 ubiquitin ligase 1)
- PLSCR4 (phospholipid scramblase 4)
- ZNF182 (zinc finger protein 182)
- MEF2C (myocyte enhancer factor 2C)
- STMN2 (stathmin 2)
- CHD1 (chromodomain helicase DNA binding protein 1)
- SLCO5A1 (solute carrier organic anion transporter family member 5A1)
- PDXDC1 (pyridoxal dependent decarboxylase domain containing 1)
- BLZF1 (basic leucine zipper nuclear factor 1)
- BCL3 (BCL3 transcription coactivator)
- GSDMB (gasdermin B)

Gene list: LSM7
LSM7 homolog, U6 small nuclear RNA associated (S. cerevisiae). Sm-like proteins were identified in a variety of organisms based on sequence homology with the Sm protein family (see SNRPD2; MIM 601061). Sm-like proteins contain the Sm sequence motif, which consists of 2 regions separated by a linker of variable length that folds as a loop. The Sm-like proteins are thought to form a stable heteromer present in tri-snRNP particles, which are important for pre-mRNA splicing.[supplied by OMIM, Apr 2004] (NCBI Entrez Gene Database, 51690)
